# LJP005 BT20 24H-AZD-6482-3.33

Organism: Homo sapiens
Source: Enrichr library LINCS L1000 Chem Pert
Set type: genes differentially expressed after treatment with a drug or compound
Resource: https://clue.io/

Up-regulated or higher (32):
- ABHD4 (abhydrolase domain containing 4, N-acyl phospholipase B)
- ACKR3 (atypical chemokine receptor 3)
- AZGP1 (alpha-2-glycoprotein 1, zinc-binding)
- CCDC28A (coiled-coil domain containing 28A)
- CDK19 (cyclin dependent kinase 19)
- COL4A5 (collagen type IV alpha 5 chain)
- CYTH1 (cytohesin 1)
- DNAJC12 (DnaJ heat shock protein family (Hsp40) member C12)
- ERBB3 (erb-b2 receptor tyrosine kinase 3)
- FBLN1 (fibulin 1)
- GAS7 (growth arrest specific 7)
- H1-2 (H1.2 linker histone, cluster member)
- HMOX1 (heme oxygenase 1)
- IRS2 (insulin receptor substrate 2)
- KLHDC2 (kelch domain containing 2)
- KLHL24 (kelch like family member 24)
- LEF1 (lymphoid enhancer binding factor 1)
- LGALS8 (galectin 8)
- MAFF (MAF bZIP transcription factor F)
- NR4A2 (nuclear receptor subfamily 4 group A member 2)
- OPN3 (opsin 3)
- PMAIP1 (phorbol-12-myristate-13-acetate-induced protein 1)
- RAB31 (RAB31, member RAS oncogene family)
- RBM47 (RNA binding motif protein 47)
- RGL1 (ral guanine nucleotide dissociation stimulator like 1)
- RGS5 (regulator of G protein signaling 5)
- RTN2 (reticulon 2)
- S100A4 (S100 calcium binding protein A4)
- SIDT2 (SID1 transmembrane family member 2)
- SPRY1 (sprouty RTK signaling antagonist 1)
- TSC22D3 (TSC22 domain family member 3)
- TWIST1 (twist family bHLH transcription factor 1)

Down-regulated or lower (41):
AK4, BBOX1, BMAL2, CD24, CDC20, CDC25A, CDC45, CDC6, CLDN10, DEFB1, DHCR7, EIF4A1, ENO1, ENOPH1, FABP5, G0S2, HOXC10, KCNJ16, KRT14, KRT16, KRT17, KRT6A, KRT6B, MCM10, MCM3,
MYBL2, NOLC1, NTRK2, PNP, PPARG, RPL37A, S100A2, SERPINA1, SERPINB5, SFN, SPRR1A, SQLE, STAT1, TM4SF1, TNFRSF11B, TRIM29
